# CPC005 A375 6H-sb 203186 hydrochloride-10.0

Organism: Homo sapiens
Source: Enrichr library LINCS L1000 Chem Pert
Set type: genes differentially expressed after treatment with a drug or compound
Resource: https://clue.io/

Up-regulated or higher (29):
- ABCC3 (ATP binding cassette subfamily C member 3)
- AK2 (adenylate kinase 2)
- AKR1A1 (aldo-keto reductase family 1 member A1)
- ANGPT2 (angiopoietin 2)
- AQP1 (aquaporin 1 (Colton blood group))
- ATP11B (ATPase phospholipid transporting 11B (putative))
- ATP6V0C (ATPase H+ transporting V0 subunit c)
- ATXN7L1 (ataxin 7 like 1)
- B4GALT7 (beta-1,4-galactosyltransferase 7)
- BLNK (B cell linker)
- BLOC1S1 (biogenesis of lysosomal organelles complex 1 subunit 1)
- BNC2 (basonuclin zinc finger protein 2)
- BTBD7 (BTB domain containing 7)
- CCL8 (C-C motif chemokine ligand 8)
- CDC45 (cell division cycle 45)
- CPNE6 (copine 6)
- CRY2 (cryptochrome circadian regulator 2)
- DCAF13 (DDB1 and CUL4 associated factor 13)
- DCAF15 (DDB1 and CUL4 associated factor 15)
- DNAH9 (dynein axonemal heavy chain 9)
- EEF1D (eukaryotic translation elongation factor 1 delta)
- ERAP1 (endoplasmic reticulum aminopeptidase 1)
- ETF1 (eukaryotic translation termination factor 1)
- HESX1 (HESX homeobox 1)
- IFNA2 (interferon alpha 2)
- MAMLD1 (mastermind like domain containing 1)
- MYO1F (myosin IF)
- OLFML2B (olfactomedin like 2B)
- UTP25 (UTP25 small subunit processome component)

Down-regulated or lower (46):
- ABCD3 (ATP binding cassette subfamily D member 3)
- ADRB3 (adrenoceptor beta 3)
- AFF1 (ALF transcription elongation factor 1)
- AGXT (alanine--glyoxylate aminotransferase)
- ALDH7A1 (aldehyde dehydrogenase 7 family member A1)
- ALOX5AP (arachidonate 5-lipoxygenase activating protein)
- ALPK1 (alpha kinase 1)
- ANK2 (ankyrin 2)
- ANO10 (anoctamin 10)
- ANXA11 (annexin A11)
- APOE (apolipoprotein E)
- ARIH1 (ariadne RBR E3 ubiquitin protein ligase 1)
- ATXN2L (ataxin 2 like)
- BMP10 (bone morphogenetic protein 10)
- BMP3 (bone morphogenetic protein 3)
- CACNA1I (calcium voltage-gated channel subunit alpha1 I)
- CD7 (CD7 molecule)
- CDC14A (cell division cycle 14A)
- CHD8 (chromodomain helicase DNA binding protein 8)
- CYP51A1 (cytochrome P450 family 51 subfamily A member 1)
- DCSTAMP (dendrocyte expressed seven transmembrane protein)
- DDX28 (DEAD-box helicase 28)
- DICER1 (dicer 1, ribonuclease III)
- DMWD (DM1 locus, WD repeat containing)
- DPF2 (double PHD fingers 2)
- EPOR (erythropoietin receptor)
- GYS1 (glycogen synthase 1)
- HFE (homeostatic iron regulator)
- HUNK (hormonally up-regulated Neu-associated kinase)
- HUS1 (HUS1 checkpoint clamp component)
- IGFBP1 (insulin like growth factor binding protein 1)
- ITPR1 (inositol 1,4,5-trisphosphate receptor type 1)
- KERA (keratocan)
- KIAA0509
- KLK13 (kallikrein related peptidase 13)
- NALF2 (NALCN channel auxiliary factor 2)
- NOS3 (nitric oxide synthase 3)
- NRF1 (nuclear respiratory factor 1)
- NSUN6 (NOP2/Sun RNA methyltransferase 6)
- PRAMEF11 (PRAME family member 11)
- SLC14A2 (solute carrier family 14 member 2)
- SMYD3 (SET and MYND domain containing 3)
- TALDO1 (transaldolase 1)
- TANC2 (tetratricopeptide repeat, ankyrin repeat and coiled-coil containing 2)
- WASHC3 (WASH complex subunit 3)
- ZNF148 (zinc finger protein 148)
